# CRCGN015_MCF10A.WT.HP_24H:I08

Organism: Homo sapiens
Source: Harmonizome dataset Carcinogenome Chemical Perturbation Carcinogenicity Signatures
Set type: small molecule perturbation
Association: gene-small molecule perturbation associations by differential expression of gene following small molecule perturbation
Measurement: gene expression by L1000 assay

phenformin 33.49 um perturbation at 24 h in MCF10A.WT.HP (Carcinogenome)

Increased expression (17):
HOXA5, PPARG, NRIP1, DDR1, SPAG4, CARMIL1, CCL2, SNAP25, HBA1, KCNJ16, HOXA4, SLC25A13, SCG3, SERPINB6, ABL1, SLC35D2, ASXL2

Decreased expression (27):
SCYL3 LDHD ADH5 CD81 DNAJA3 FOS HEATR1 NT5DC2 SLC8B1 ALPK1 AGK PMM2 SLC66A2 S100A8 SFT2D2 RPA3 SEPHS2 PIK3C2B PLEKHG5 ERN2 CASZ1 ADRB2 TSPAN5 RFTN1 GPR137B
MMP9 DNASE1L3
